# CPC005 HA1E 6H-rhodomyrtoxin b-10.0

Organism: Homo sapiens
Source: Enrichr library LINCS L1000 Chem Pert
Set type: genes differentially expressed after treatment with a drug or compound
Resource: https://clue.io/

Up-regulated or higher (110):
- ABCA4 (ATP binding cassette subfamily A member 4)
- ACSF2 (acyl-CoA synthetase family member 2)
- ACTB (actin beta)
- ADAM28 (ADAM metallopeptidase domain 28)
- ADAMTS7 (ADAM metallopeptidase with thrombospondin type 1 motif 7)
- ADH5 (alcohol dehydrogenase 5 (class III), chi polypeptide)
- AGRN (agrin)
- AKR1C3 (aldo-keto reductase family 1 member C3)
- APOC4 (apolipoprotein C4)
- ASGR2 (asialoglycoprotein receptor 2)
- ASRGL1 (asparaginase and isoaspartyl peptidase 1)
- ATF2 (activating transcription factor 2)
- ATP2A3 (ATPase sarcoplasmic/endoplasmic reticulum Ca2+ transporting 3)
- ATP2B2 (ATPase plasma membrane Ca2+ transporting 2)
- ATP2C1 (ATPase secretory pathway Ca2+ transporting 1)
- ATP6V0C (ATPase H+ transporting V0 subunit c)
- BBIP1 (BBSome interacting protein 1)
- C2CD5 (C2 calcium dependent domain containing 5)
- C5 (complement C5)
- C6orf62 (chromosome 6 open reading frame 62)
- CALU (calumenin)
- CAPG (capping actin protein, gelsolin like)
- CBLL1 (Cbl proto-oncogene like 1)
- CCDC106 (coiled-coil domain containing 106)
- CCDC144A (coiled-coil domain containing 144A)
- CCR9 (C-C motif chemokine receptor 9)
- CD320 (CD320 molecule)
- CDC40 (cell division cycle 40)
- CDC45 (cell division cycle 45)
- CDH3 (cadherin 3)
- CEP76 (centrosomal protein 76)
- COX7A2 (cytochrome c oxidase subunit 7A2)
- CRTC3 (CREB regulated transcription coactivator 3)
- CRY2 (cryptochrome circadian regulator 2)
- CTF1 (cardiotrophin 1)
- DSP (desmoplakin)
- DUSP7 (dual specificity phosphatase 7)
- ELK4 (ETS transcription factor ELK4)
- ENDOU (endonuclease, poly(U) specific)
- ERC2 (ELKS/RAB6-interacting/CAST family member 2)
- ESR1 (estrogen receptor 1)
- ETAA1 (ETAA1 activator of ATR kinase)
- F7 (coagulation factor VII)
- FAM184A (family with sequence similarity 184 member A)
- FBXO9 (F-box protein 9)
- FN1 (fibronectin 1)
- GNL2 (G protein nucleolar 2)
- GYS1 (glycogen synthase 1)
- INTS3 (integrator complex subunit 3)
- KAZN (kazrin, periplakin interacting protein)
- KDELR2 (KDEL endoplasmic reticulum protein retention receptor 2)
- LIMCH1 (LIM and calponin homology domains 1)
- MVB12B (multivesicular body subunit 12B)
- NMT1 (N-myristoyltransferase 1)
- NOSIP (nitric oxide synthase interacting protein)
- NOTCH1 (notch receptor 1)
- NRG1 (neuregulin 1)
- PLP1 (proteolipid protein 1)
- PLS1 (plastin 1)
- PLS3 (plastin 3)
- PLSCR2 (phospholipid scramblase 2)
- PLSCR4 (phospholipid scramblase 4)
- PLVAP (plasmalemma vesicle associated protein)
- PLXDC1 (plexin domain containing 1)
- PLXNA1 (plexin A1)
- PLXNB1 (plexin B1)
- PODXL (podocalyxin like)
- POLR3F (RNA polymerase III subunit F)
- POP5 (POP5 ribonuclease P/MRP subunit)
- PPIL2 (peptidylprolyl isomerase like 2)
- PPP1R14B (protein phosphatase 1 regulatory inhibitor subunit 14B)
- PPP1R7 (protein phosphatase 1 regulatory subunit 7)
- PRPF18 (pre-mRNA processing factor 18)
- PTK2B (protein tyrosine kinase 2 beta)
- RAB11FIP2 (RAB11 family interacting protein 2)
- RALBP1 (ralA binding protein 1)
- RBM15B (RNA binding motif protein 15B)
- RFPL2 (ret finger protein like 2)
- RFX1 (regulatory factor X1)
- RHOV (ras homolog family member V)
- RIMS2 (regulating synaptic membrane exocytosis 2)
- RNASEH2A (ribonuclease H2 subunit A)
- RPL18 (ribosomal protein L18)
- SERPINB3 (serpin family B member 3)
- SIKE1 (suppressor of IKBKE 1)
- SLC22A1 (solute carrier family 22 member 1)
- SLC22A5 (solute carrier family 22 member 5)
- SLC29A1 (solute carrier family 29 member 1 (Augustine blood group))
- SLC30A10 (solute carrier family 30 member 10)
- SLC35E2A (solute carrier family 35 member E2A (pseudogene))
- SLC38A6 (solute carrier family 38 member 6)
- SLC38A7 (solute carrier family 38 member 7)
- SLC3A2 (solute carrier family 3 member 2)
- SMC1A (structural maintenance of chromosomes 1A)
- SNCA (synuclein alpha)
- SOD2 (superoxide dismutase 2)
- SPINK2 (serine peptidase inhibitor Kazal type 2)
- SPN (sialophorin)
- SPPL2B (signal peptide peptidase like 2B)
- SQLE (squalene epoxidase)
- SRC (SRC proto-oncogene, non-receptor tyrosine kinase)
- SRGN (serglycin)
- SRPK3 (SRSF protein kinase 3)
- SSTR3 (somatostatin receptor 3)
- THAP11 (THAP domain containing 11)
- TIMM44 (translocase of inner mitochondrial membrane 44)
- TMEM106C (transmembrane protein 106C)
- UBE2C (ubiquitin conjugating enzyme E2 C)
- ZWINT (ZW10 interacting kinetochore protein)
- ZXDB (zinc finger X-linked duplicated B)

Down-regulated or lower (45):
- BBIP1 (BBSome interacting protein 1)
- FAM120A (family with sequence similarity 120 member A)
- CXCR3 (C-X-C motif chemokine receptor 3)
- GJD2 (gap junction protein delta 2)
- CLDN7 (claudin 7)
- LYRM1 (LYR motif containing 1)
- ACOX1 (acyl-CoA oxidase 1)
- REX1BD (required for excision 1-B domain containing)
- DYRK1B (dual specificity tyrosine phosphorylation regulated kinase 1B)
- BABAM2 (BRISC and BRCA1 A complex member 2)
- AADAC (arylacetamide deacetylase)
- ATP9B (ATPase phospholipid transporting 9B)
- IL22RA1 (interleukin 22 receptor subunit alpha 1)
- TALDO1 (transaldolase 1)
- RGS2 (regulator of G protein signaling 2)
- DKK3 (dickkopf Wnt signaling pathway inhibitor 3)
- NOP14-AS1 (NOP14 antisense RNA 1)
- ARID5B (AT-rich interaction domain 5B)
- CHD7 (chromodomain helicase DNA binding protein 7)
- CFLAR (CASP8 and FADD like apoptosis regulator)
- CDK5RAP3 (CDK5 regulatory subunit associated protein 3)
- CALU (calumenin)
- XK (X-linked Kx blood group antigen, Kell and VPS13A binding protein)
- BMP8A (bone morphogenetic protein 8a)
- BCL7A (BAF chromatin remodeling complex subunit BCL7A)
- CD7 (CD7 molecule)
- CDC14A (cell division cycle 14A)
- MTCL1 (microtubule crosslinking factor 1)
- CSF2RA (colony stimulating factor 2 receptor subunit alpha)
- ARHGAP25 (Rho GTPase activating protein 25)
- CREBL2 (cAMP responsive element binding protein like 2)
- AP1S1 (adaptor related protein complex 1 subunit sigma 1)
- CDK16 (cyclin dependent kinase 16)
- APBB2 (amyloid beta precursor protein binding family B member 2)
- AGXT (alanine--glyoxylate aminotransferase)
- TMEM97 (transmembrane protein 97)
- NOX4 (NADPH oxidase 4)
- UFM1 (ubiquitin fold modifier 1)
- DPY19L2P2 (DPY19L2 pseudogene 2)
- PIGF (phosphatidylinositol glycan anchor biosynthesis class F)
- PLA2G15 (phospholipase A2 group XV)
- BPESC1 (blepharophimosis, epicanthus inversus and ptosis candidate 1)
- B4GALT7 (beta-1,4-galactosyltransferase 7)
- TSKU (tsukushi, small leucine rich proteoglycan)
- NALF2 (NALCN channel auxiliary factor 2)
